Foreskin Lacking P130 Doxorubicin GSE128711 2
Homo sapiens, Enrichr library RNAseq Automatic GEO Signatures Human

Study: GSE128711
Set type: genes differentially expressed between conditions of a GEO RNA-seq study

Up-regulated or higher (250):
AC068533.7, AC112497.1, ADGRF1, ADSS2, AMZ2P1, ANAPC16, ANGPT2, ANKRD49, ANXA8, AP1S2, AP3S1, AP5M1, ARGLU1, ARHGAP5, ARL14EP, ARL5A, ARL8B, ASNSD1, ASTN1, BCAS2, BMI1, C1DP1, C1GALT1, C5orf22, CAMTA1,
CASD1, CCDC122, CCDC82, CCDC88B, CCNG1, CCNH, CD302, CD58, CEP44, CEPT1, CFAP251, CFAP54, CH17-258A22.4, CH507-9B2.1, CLHC1, CMC1, CNOT6L, COX16, CRIPT, CTC-575D19.1, CTD-2021K4.1, CTH, CYP2R1, CYP3A5, CYSLTR1,
DCAF10, DCAF13, DDX20, DIS3, DMTF1, DRC2, DYRK2, EAPP, EDNRA, ELAC1, EMB, EPM2AIP1, ERI2, ETAA1, FAM149B1, FAM216A, FAM217B, FAM220A, FAM76B, FAR2P2, FBXO24, FEM1C, FIGN, FNBP1L, FNBP1P1,
FRK, FRZB, FSIP1, FTH1P20, GALNT1, GOLT1B, GPN3, GTF2IP20, GUF1, GUSBP2, H3-3A, HECTD2, HELB, ICA1, IL13RA2, IMPA1, INO80B-WBP1, INTS8, KANSL1L, KIAA1328, KIAA1586, KITLG, KLHL24, KRABD5, LARP4,
LCMT2, LEPROT, LIN7A, LRRC34, LYPD5, MARCHF1, MEGF10, METTL6, MICU2, MIMS1, MINPP1, MIPOL1, MOSMO, MPV17L, MRPS10, MRPS18C, MRPS30, MT-ND3, MTCO3P12, MTCP1, MTFR1, MYEF2, NDUFAF6, NEMP1, NPHP3,
NQO2, NSUN6, NTAN1P2, OLFML1, ORC4, PCDHA4, PCMTD2, PDE7A, PDGFD, PFDN4, PHF10, PIGP, PIK3R1, PIPSL, PKIA, PKNOX1, PLEKHF2, POLR2K, PPCS, PPP1R3C, PPP2R3C, PTGR3, RAD17, RAD52, RBM18,
RBM34, RBM43, RCHY1, REXO1L1P, RNF139, RNPC3, RP11-229P13.2, RP11-419C5.2, RP11-552F3.12, RP11-561B11.2, RP11-74M13.4, RP5-850E9.3, RPAP3, RPL14P1, RPL17-C18orf32, RPS29, RUFY2, SALL4, SAMD5, SAMTOR, SEC22A, SEC61G, SENP3-EIF4A1, SERF1A, SESN3,
SETMAR, SFT2D2, SH3RF2, SHLD3, SHROOM2, SINHCAF, SLC1A6, SLC25A16, SLC35A3, SLC35B3, SLC38A11, SLC38A6, SLC46A3, SNRPEP4, SPESP1, STAG3L4, SUCLG1, SULT1A3, SYNJ2BP, SYT15, TBPL1, TDG, TFAM, THAP10, TIAM1,
TIGD1, TIGD2, TIMM21, TMEM117, TMEM167A, TMEM17, TMEM182, TMEM184C, TMEM212, TMEM45A, TMEM60, TMEM9B, TRBC2, TVP23C-CDRT4, UCHL3, UFM1, UGGT2, UNC13C, UTP23, VAMP4, WDR35, WNT2B, WTAPP1, YES1, YIPF4,
ZBED5, ZBTB10, ZBTB45P1, ZKSCAN3, ZNF124, ZNF137P, ZNF441, ZNF461, ZNF506, ZNF518A, ZNF564, ZNF607, ZNF616, ZNF675, ZNF682, ZNF700, ZNF718, ZNF736, ZNF765, ZNF780B, ZNF789, ZNF827, ZNF85, ZRSR2P1, ZYG11A

Down-regulated or lower (250):
A2M, A4GALT, AC004231.7, AC004556.1, AC006486.9, AC009950.1, AC069368.3, AC090094.1, AC234582.1, AC243587.1, ACP5, ADGRE5, AKR1B1, AKT1S1, AL109923.1, AL513122.2, ALDH4A1, AMPD2, ANKDD1A, ANO7L1, AP003419.11, APOE, ARHGAP1, ARHGAP4, ASL,
ATF7IP2, ATP2A3, ATP8B2, BAZ2A, BRF2, C1orf115, C1orf216, C1QTNF2, C3orf80, C4A, CAPG, CAPN1, CASTOR2, CD248, CD68, CDCP1, CDRT4, CKLF-CMTM1, CKS1BP3, CLMB, CLN3, CNDP2, CNP, CNTN3, COL11A1,
COL17A1, COL4A2, COL5A2, COL6A1, COL6A2, COL8A1, COLGALT1, COXFA4L3, CREB3L1, CTB-63M22.1, CYTH1, DAG1, DCBLD1, DCTN1, DHX58, DNAH10, DXO, ELMO3, ENG, ENO1P4, EPN2, ESYT1, FADS2, FAM53A, FCRLB,
FIBCD1, FLII, FNDC4, GALNT6, GEMIN4, GMPPA, GNRHR2P1, GPAT2, GRIN2D, GS1-114I9.3, GTPBP6, HCFC1, HDAC5, HDLBP, HK2, HMGN2P5, HNRNPUL2-BSCL2, HSPA5, HSPB2-C11orf52, IDH2, IFI35, ISY1-RAB43, ITGA3, ITGA5, ITGB1P1,
ITGB3, ITPR3, KCNMB1, KIAA1671, KIAA1755, KIRREL1, L1CAM, LMAN2L, LMF1, LOXL2, LOXL3, MAP1A, MAPK7, MBD3, MCM3AP, MEGF8, MEIS3P2, METTL27, MLKL, MMP17, MOV10, MTMR9LP, MTOR, MVP, MX1,
MXRA5, MYD88, NDST1, NDUFC2-KCTD14, NEO1, NFASC, NID1, NISCH, NLGN2, NR1H2, NRBP1, OR2A9P, OSBP2, P2RX5, P3H3, PAF1, PAMR1, PARP12, PCDHB15, PCDHGA10, PCDHGA2, PCDHGA9, PCDHGB6, PCDHGB7, PDGFRB,
PDZD2, PEAR1, PFKM, PHF8, PHLPP1, PITPNM2, PKD1P5, PLAU, PLCD3, PLEKHA4, PLOD1, PLXNA3, PLXNB3, PLXND1, PNPLA6, PPP1R16A, PPP1R18, PRDM8, PRPF31, PSG1, PTENP1, PTK7, PTPRA, PTPRS, PXDN,
QSOX2, RAMACL, RASIP1, RBL2, RHPN2, RNF103-CHMP3, RP11-231C18.3, RP11-286N22.8, RP11-404P21.8, RP11-449H3.3, RP11-468E2.2, RP11-613M10.8, RP11-665C16.9, RP11-756A22.7, RP11-761N21.2, RP11-96O20.4, RPL13P12, RPS10-NUDT3, RRBP1, RSAD2, SAMD4B, SCAMP5, SCD, SELENBP1, SELENOP,
SEMA7A, SF3B2, SGSM2, SIX5, SLC1A5, SLC35B2, SLC44A2, SLC52A2, SMARCC2, SMPD4, SP140, SPATA20, STAT6, STK11IP, STRA6, SULT1A4, TBC1D9B, TCAF1P1, TENM3, TGIF2-RAB5IF, THBS3, TIMM44, TMED10P2, TMED9, TMEM171,
TMEM184B, TMEM185B, TMEM219, TNFRSF1B, TRIM14, TSPAN1, TUBB2BP1, UAP1L1, UBA7, USP5, VAT1, VEGFB, VMO1, VPS52, WARS1, WIPI1, WNK4, YIF1B, ZBTB7B, ZDHHC4, ZFYVE26, ZNF559-ZNF177, ZNF592, ZNF598, ZNF710
